Uridine_NCI-H1573
Homo sapiens, Harmonizome dataset Tahoe Therapeutics Tahoe 100M Perturbation Atlas

Uridine perturbation in NCI-H1573 cell line (Tahoe Therapeutics)

Set type: drug perturbation
Association: gene-drug perturbation associations by differential expression of gene following drug perturbation
Measurement: gene expression by RNA-seq

Increased expression (100):
ASPH, LAMC2, TXNRD1, MYH9, HSP90B1, PTMA, NAMPT, LMO7, PKM, DSPP, EIF1, LAMB3, PABPC1, ERRFI1, TMSB10, ENO1, PLEC, THSD4, FAM13A, PRRC2C, PGK1, MT2A, TPT1, STC1, ACTG1,
CXCL8, YWHAZ, HNRNPU, RPS3, CEACAM6, ITGB1, AHNAK, KRT18, MKI67, BZW1, HSP90AB1, KDM3A, CAV1, LDHA, MACF1, MCL1, SOD2, HNRNPA2B1, FNDC3B, ATP1B1, HYOU1, SMAD3, B2M, H1-0, PPP1R15A,
MYL12A, RAB10, HSPA5, SRRM2, BIRC3, TPD52, NIPBL, TES, SLTM, LAMA4, CANX, ERO1A, TNIP1, CALM1, APP, HSPA8, TPI1, S100A10, P4HA1, SPTBN1, SEMA4B, HDLBP, GRAMD1B, PTPRM, PITPNC1,
BNIP3L, DYNC1H1, CYP24A1, SEC61G, CSNK1A1, LOC112694756, MAP3K20, AKAP12, AKAP13, PYGL, FTL, ARGLU1, KTN1, HUWE1, RPL4, DSCAM, CEACAM5, CTNNA1, EGFR, MSN, UBC, RBPJ, RPL3, ANKRD11, PTPRJ

Decreased expression (100):
FTH1 PHLDA1 NDRG1 EGR1 GAPDH GPRC5A TMEM165 DDX17 CCNL1 BLZF1 PTEN BTG1 P4HB CPEB2 MGAT4C MON2 ARIH1 TMTC2 LAMA5 DHFR METTL15 ZBTB25 SLCO4A1 MEF2D TRAPPC9
SEC24D TMEM39A NR4A1 FNIP1 NDEL1 ATN1 HCFC1 TAPBP TMEM161B SHC1 MRPS6 TXNDC11 FOSL1 EYA2 RAB7A JUP ZBTB20 KDM4C SHOC2 SPRED2 CCNH RAB28 PHC3 NR4A2 SCLT1
EP400 SREBF2 NABP1 NUP98 RNASEH2A BCL9L NPC1 AGRN NUP214 NHSL3 CYSTM1 FBRS RAP2B MDM4 PTPRD FBXO33 CDKL5 BTRC RAP1B ZBTB44 CAPZA1 CITED2 CFDP1 UBE4A LRP1B
OAS3 IRF9 ELK4 OTUD5 CAST PFKFB4 SPCS2 GTPBP1 NFKBIZ PMP22 CCNK CD68 ATG13 FOSL2 DGCR2 MAP3K2 SEC22A CDKN2A SETD1B PRKCH BLTP1 TRIB1 GPATCH2L RNLS CLDN4
